# CPC006 LOVO 6H-sirolimus-10.0

Organism: Homo sapiens
Source: Enrichr library LINCS L1000 Chem Pert
Set type: genes differentially expressed after treatment with a drug or compound
Resource: https://clue.io/

Up-regulated or higher (107):
FBN1, DIAPH1, GULP1, CNOT8, ADSL, AKR1C2, STX1A, GJB5, PKP3, CASP10, EHD1, APBA1, DNAJC9, H2AC11, C2CD5, ERG, CNOT6, ARL2BP, INVS, CNTN1, PPCDC, DYRK1A, IL6ST, DIO3, YJU2,
HEATR1, CNOT3, RBMS2, C5, DDX19A, EPN2, CDHR1, MTCL1, ARHGEF16, HMBS, NTRK3, ACSF2, AAK1, CARD10, ASRGL1, OLFML2B, APOBEC3G, PLS1, DTL, ERLIN1, PNMA2, AFF1, APAF1, CCL25, ANK1,
CREB1, MARS1, PCDH7, NPRL3, MAIP1, DNTTIP2, AMZ2, BTF3P11, DCAF10, PRRC2A, AOX1, LDLRAP1, DKFZP434A062, AMT, SMC1A, CRTAP, IFNGR1, TRIM13, MCOLN1, ADCY9, CD40, CCDC144A, PTK2B, BICD2, ESR1,
ZNF821, FASTKD1, SLC27A3, CD84, HSP90B1, ITGB5, CBLL1, ADGRE5, POLD4, IL17RC, CD81, IFI44L, PRKAG2, KDM4C, DYRK1B, ABR, KRT31, CLDN7, CYLD, CDC14A, ELAVL1, AGRN, DICER1, RBM15B, ADH5,
ACTL7A, GRID2, IL13RA1, RGS9, INTS3, RNF34, SYNGR3

Down-regulated or lower (60):
ACKR1 ADAMTS7 ADGRE1 ADO AKAP9 ANKRA2 ANKRD10 APOA1 AQP1 ARRB2 ATG9A BABAM2 BAIAP2 BBS4 BZW1 CCNH CD47 CD8B CDK10 CNPPD1 CREB3L1 CSGALNACT2 DAG1 DCAF8 DENND3
DHRS9 DIPK2B DUSP7 DYNLT3 DYRK2 ECEL1 ENTPD4 FARSA GTF2E2 HCG4 JHY KCND3 KCNJ12 KIF14 LDAH LHCGR MAPK13 MIF NCK2 NRF1 OR7C1 PKLR PLCB3 PLK1 PPP1R14B
RAD50 RBM6 RNPS1 RPA1 RREB1 SESN1 SMAD3 SYNRG TDRD3 ZNF783
